Organism: Homo sapiens
Source: Enrichr library Sciplex Drug Perturbation Signatures 2025
Set type: genes differentially expressed after treatment with a drug or compound
Resource: https://jaspar.elixir.no/

Up-regulated or higher (499):
NUBPL, CEP15, UBAP2, TFF1, CMSS1, ATP1A4, GAPVD1, TNKS, IQGAP1, FAM120A, SHQ1, SLC25A25, ITPRID2, RGS12, ATG7, ATXN7, TBC1D9B, BTAF1, COL18A1, LRP1B, UBE2O, MICU2, KDM2A, STK38L, TNRC18,
MARK3, SLC25A21, LONRF2, ABHD2, POLA1, FAM107B, EPS15, KDM5A, PTPN2, RPS17, ELOVL5, DSTN, MTMR3, MAPK1IP1L, VRK1, TPM4, SETX, ARFGEF1, CENPB, CAMKK2, LAPTM4A, KATNIP, POLG2, NCOA3, HEXA,
LOC102724023, FRS2, SETD5, LMNA, TMOD3, JAK1, TSTD1, TESK2, DEGS2, CADM1, TRPM7, BRIP1, AVPI1, AK1, TOP1, RPL15, CHMP4B, NAP1L1, IGFBP5, GPRC5A, NAV2, OGFR, TSPAN12, ITGB4, MYBL1,
DSCAM, RDX, DNMBP, CLIC4, RPL37, ARMH4, FAM193B, KHSRP, TJP1, BZW2, RPL13A, CLU, AGTPBP1, PIP5K1A, OGDH, ARHGAP12, CD2BP2, CORO1C, ARSG, RALGAPA1, TIPARP, HECTD1, AFF1, ZC3H4, STK39,
TIMP3, HMCN1, TTC17, LRBA, FCHSD2, MIDEAS, STIL, BAG1, FMN1, LEPROT, FZR1, DDB1, PSMD5, PDS5B, VGLL4, CLSTN1, SPTSSB, H3-3B, R3HDM1, MAPK9, RBBP7, HACL2, ZNF148, TUFT1, ARSD,
NUSAP1, NR4A3, DCAKD, ST7L, HIP1, CPEB4, ABR, PIGU, THBS1, B4GALT1, MYO16, TUBA1A, WDFY3, SEMA3C, SLC25A33, PTPN21, ACTR10, PCSK1N, GALNT15, RPS5, SEC11A, EFL1, GNB1, MAPKAP1, TTC3,
NALF1, STAT3, RPL4, COL5A1, PFKP, CEMIP2, BASP1, COBL, XPO1, APPBP2, CMIP, PA2G4, SEL1L, PI4KA, CSDE1, STK40, CALCR, MYO9A, RAD9A, PTBP3, RPL10A, CERT1, RAI1, BUD23, STRN3,
NFATC2, MAP3K20, NRCAM, IFI6, HACD3, TMBIM6, EIF1, SSU72, HERC1, CAND1, GLE1, TXNIP, ITM2B, UGCG, KRTAP11-1, RPS21, CEP95, DHCR7, RNF10, BCAR1, TRAPPC9, PDLIM5, SYTL2, DUT, USP13,
ATP6V0D1, SSR1, APLP2, CST3, CAPN1, HACD2, RPL18, DYNLL2, FREM2, SEC23IP, BCL2L1, ESYT2, PSPC1, TFDP2, RNF149, EIF4A1, SEZ6L2, SLC25A17, RNF130, PRAG1, PLEC, FGFR1OP2, MAP4, RYBP, H2AX,
USP43, CTNNA1, RPL34, UBE2G2, TMCC1, MTDH, RNF19A, VSIG10, FAF1, VPS13B, ZNF518A, TRIR, SLC22A15, XBP1, KDM5B, NEDD9, UBXN2A, DCAF4, PRPF40A, ACTR3, DSPP, SET, PRRT3, PDZD8, GABPB1,
TTC39B, ADAMTS9, GOLGB1, PRKCH, RPS29, PARD6B, ATP5MF, LDLR, TM7SF3, SF3B3, RACK1, SUFU, RASSF3, LARP4, PAWR, PEAK1, CALM1, TMEM165, BMPR2, ELOVL6, TMED10, KMT2A, ACACA, ROBO1, ZBTB43,
PTPN1, VIRMA, PRRC2C, IRS2, RPL12, LGALS3BP, GPATCH2L, ADARB1, ARPC2, CELF1, ACTN4, ARMC9, SASH1, RPL11, UBE2D2, SETD1B, RPL28, PLCB1, ATP2B1, EIF3E, CACNA1D, RPL37A, APOD, RPL39, FLII,
FLNB, EIF2S3, FAM13B, RPS18, RUNX1, IRS1, BMERB1, GTF2IRD2B, ARL15, RPS3, RPS6KA3, KLF6, RPLP0, ARID1B, SHISA9, VAV2, ADGRG6, RPS12, PLEKHM3, TAOK3, M6PR, RPL35A, TRIM33, ATP2C2, ARHGAP24,
PPP6R3, POGZ, SNX8, CBX5, VCL, CCSER1, MINDY2, NR4A1, DPH6, NUFIP2, CUL3, TAF7, SPIRE1, ERRFI1, AGO4, LY6E, ABHD17C, TRIM24, WDR20, OSBPL1A, ACSL3, TTC8, CYRIB, DNASE1, BMP7,
MRTFA, RPL30, PCCA, ZDHHC20, LARS1, CERS6, ATXN1, ITPK1, MYH9, PDCD4, HNRNPK, HMGN1, SLC39A11, ZSWIM5, ZMYM5, ZNF124, KLHL36, ZSWIM6, MAPK14, MARVELD2, RPS16, RETREG3, RABGAP1L, CSRP1, PALLD,
MLEC, OSGIN2, VPS72, SH3BP5, TMEM117, ARID2, ARHGAP1, CCDC47, RPLP1, MCCC2, SGCG, PTRH2, ERMP1, SIDT1, LARP1, LITAF, HUWE1, EEIG2, HMMR, MYO9B, FRYL, GABPB2, BTBD9, HNRNPLL, HLCS,
SLC16A6, MAL2, TSLIG1, ABCG1, LIMS1, PGRMC1, PTP4A2, SATB2, CBFA2T2, JUND, SPRED2, OXSR1, CELSR2, PITPNA, RHEB, RAB10, MIB1, MACC1, VPS45, KCNC3, SECISBP2, CD63, FAM168B, SMIM14, USP32,
NAALADL2, USP54, BRD4, IMMP2L, FOXO1, KAT6B, TASOR2, TTC21B, ARL6IP1, UBE2E2, LONP2, AGR2, ZNF652, EIF2AK3, LEMD3, SCD, WWOX, PTK2, PSEN1, RPS8, SQLE, VMP1, ENPEP, HNRNPA1, ZNF33A,
SERPINA3, HIF1A, SMAD3, GIPC1, NT5DC3, PFKFB3, ZER1, TPM1, ATP2B4, PIK3CB, STMN1, TMEM64, ZMIZ1, UGDH, ZNF516, MRPL13, ARPP19, DHX9, DNAJC1, YWHAQ, COP1, TTC1, SIAH2, GLYR1, MYO6,
PCSK6, TCF12, WWTR1, FOXO3, USP34, LAMP2, PTPRA, ENO1, RPS11, GIGYF2, ATRAID, NEBL, SLC26A2, STX16, PNKD, PHACTR4, LNX2, SMARCC1, YWHAZ, PODXL, NDRG3, MAD1L1, CCNT1, SMG1

Down-regulated or lower (499):
ABCA12, ABCC1, ABCC5, ABTB2, ACTG1, ADAMTS19, ADCY1, ADCY9, ADGRV1, AGAP1, AGO3, AGR3, AIFM1, AKAP1, AKAP10, ALCAM, AMBRA1, AMZ1, ANKRD11, ANKRD12, ANKRD50, AP1M2, AP2A2, APBB2, ARGLU1,
ARHGAP35, ARHGEF12, ARHGEF28, ARID5B, ARPC3, ASAP2, ASH1L, ASL, ASXL1, ATAD2, ATAD5, ATF7IP, ATG2A, ATP6V1H, ATRNL1, ATXN2, BAG6, BAZ2A, BCAS3, BCAS4, BCL9L, BCR, BDP1, BIRC6, BPTF,
CA12, CALML5, CALU, CAMK2G, CAMKMT, CANX, CAPN7, CAPZB, CBR4, CCDC186, CCDC57, CCDC85C, CCDC91, CCND1, CCNI, CCT3, CCT7, CDK13, CENPP, CERS2, CFAP44, CHD6, CHD7, CHD9, CHKA,
CKAP4, CLASP1, CLEC16A, CLIP1, CLPTM1L, CLTA, CLTC, CMBL, COA7, COBLL1, COG6, COX4I1, COX5A, COX6C, CPSF1, CREBBP, CRIP2, CRK, CRYBG1, CSAD, CSE1L, CTBP2, CUX1, D2HGDH, DCAF7,
DCUN1D1, DDX17, DDX3X, DDX46, DDX54, DDX56, DDX6, DEK, DGKE, DHX29, DLGAP5, DMXL2, DNAJB1, DNAJB6, DNAJC11, DNAJC5, DNMT1, DOCK1, DPP9, DPYD, DYNC2H1, ECE1, EEF1A2, EHBP1, EID1,
EIF2AK1, EIF2AK2, EIF3A, EIF4G3, EIF5AL1, ELAPOR1, EML4, ENAH, EPB41L2, ERBB4, ERC1, ERO1A, ESR1, ETFA, ETV6, EVL, EVPL, EXOC6B, EYA2, FAM174B, FAM222B, FAM234A, FANCD2, FASN, FBXL17,
FBXO11, FOXP1, FRMD5, FUS, GALNT10, GALNT6, GAN, GART, GATA3, GATAD1, GATAD2A, GFPT1, GFRA1, GMDS, GNAS, GNGT1, GOLGA4, GPATCH2, GPATCH8, GPC6, GPR107, GRB2, GREB1, GREB1L, GRHL2,
GSE1, GSR, GTF2IRD1, HADHA, HELZ, HELZ2, HMGB2, HNRNPU, HNRNPUL1, HS6ST3, HSCB, HSP90AA1, HSP90AB1, HSPA8, HSPB1, HSPH1, IDI1, IGF1R, IGSF1, INO80, INTS6, IQANK1, ITFG1, ITGAV, JARID2,
JUP, KANSL1, KCNJ3, KIAA1671, KIF16B, KIF3B, KMT2C, KMT5B, KPNA2, KPNA3, KPNB1, KRT18, KRT19, KRT8, KTN1, KYNU, LAGE3, LAMP1, LAPTM4B, LARGE1, LARP1B, LCOR, LDLRAD4, LGALS12, LLGL2,
LOC112694756, LRIF1, LRP10, LSG1, LSM14A, LUC7L3, LURAP1L, MACROD2, MALRD1, MAML3, MAN2B1, MAP2K4, MAP4K4, MAPK8, MAST4, MAVS, MBD5, MBTPS1, MCL1, MDM2, MECOM, MED13L, MGAT4A, MGAT5, MGMT,
MGP, MKLN1, MLLT3, MMP16, MOB1A, MON2, MRPL30, MRPS34, MSI2, MTOR, MTPN, MTR, MUC1, MYL12B, MYO1B, MYO5B, MYO5C, MYOF, MZT2B, N4BP2L2, NBAS, NBPF15, NCAM2, NECAB1, NFE2L1,
NFIB, NHSL1, NKRF, NKTR, NLK, NMD3, NOS1AP, NPEPPS, NPNT, NR2F2, NRIP1, NSD1, NSD3, NSMCE2, NUCKS1, NUDT19, NUMA1, NUMB, P3H4, PACS1, PAFAH1B1, PARD3, PAXIP1, PBX1, PBX3,
PCDH7, PCM1, PCNT, PCSK2, PDE7A, PDE8A, PDS5A, PEBP1, PIGB, PIGL, PIP4K2A, PKIB, PKM, PKP4, PLOD2, PLXDC2, POLK, POLR1A, PPDPF, PPIB, PPM1E, PPM1L, PPP1R12A, PPP2R2C, PPP2R5E,
PPP3CA, PPP4R3A, PPP6R2, PRC1, PRCC, PREX1, PRKAR1B, PRKAR2A, PRKCA, PRKCE, PRKD2, PRLR, PRR11, PRR14L, PRRC2B, PRUNE1, PSMA3, PSMA7, PSMB7, PSMC5, PSMD14, PSMD6, PTMA, PTTG1IP, PURB,
PXMP2, RAB3IP, RABEP1, RABEPK, RAD21, RALGAPA2, RALGAPB, RALGPS2, RANBP17, RAP1A, RBM4, RC3H1, RCOR1, RFX5, RFX7, RGS6, RHOBTB3, RMDN1, RNF103-CHMP3, RNF216, RNF24, RNGTT, ROCK2, RPN1, RPS14,
RPS6KA5, RPS6KB1, RPS7, RRP36, RSRC2, RTF2, RTN4RL1, RUFY2, S100A11, SACK1B, SAMD12, SAP130, SAR1A, SCAF11, SCRN1, SCUBE2, SDK1, SEC63, SEPTIN6, SEPTIN9, SERGEF, SERPINA2, SESN1, SH3RF1, SHANK2,
SHMT1, SIPA1L1, SKA2, SLC24A3, SLC25A2, SLC38A1, SLC39A9, SLC4A7, SLC7A2, SMC4, SMG7, SMYD3, SND1, SNRNP40, SORT1, SOS1, SPAG9, SPOP, SRGAP2, SRPK1, SRSF11, ST3GAL1, ST8SIA4, STARD10, STAT1,
SULF2, SUMF1, SUMO2, SUPT4H1, SYNJ2, SYT1, TAF13, TAF3, TAMM41, TANC2, TASP1, TBC1D32, TBC1D9, TBK1, TCERG1, TCF7L2, TENM3, TET2, TFAP2A, THADA, THSD4, TMEM164, TMPRSS4, TMTC2, TOM1L2,
TP53, TPBG, TPR, TRAPPC12, TRAPPC13, TRIM56, TRIO, TRIQK, TRMT2B, TRPS1, TSPAN15, TTC28, TUBA1B, TUG1, TXNRD1, UBB, UBE2J2, UBE2K, UBE2V2, UBE4B, UBL4A, UHRF2, USP15, USP24, USP9X,
VTA1, VTI1A, WAC, WARS1, WBP11, WIPI2, WWP1, XRN2, YWHAB, ZBTB7A, ZC3H13, ZFAND3, ZFAND6, ZFHX3, ZFP64, ZFP91, ZHX3, ZMYND8, ZNF217, ZNF3, ZNF346, ZNF609, ZNF638, ZNF804B

Set: MCF7 FEDRATINIB 10NM 24H
